Organism: Homo sapiens
Source: Harmonizome dataset Tahoe Therapeutics Tahoe 100M Perturbation Atlas
Set type: drug perturbation
Association: gene-drug perturbation associations by differential expression of gene following drug perturbation
Measurement: gene expression by RNA-seq

Increased expression (100):
- SERPINA1 (serpin family A member 1)
- FNDC3B (fibronectin type III domain containing 3B)
- GPC6 (glypican 6)
- ERRFI1 (ERBB receptor feedback inhibitor 1)
- ITGAV (integrin subunit alpha V)
- ITGA2 (integrin subunit alpha 2)
- IGFBP1 (insulin like growth factor binding protein 1)
- SVIL (supervillin)
- DSPP (dentin sialophosphoprotein)
- IGF2BP2 (insulin like growth factor 2 mRNA binding protein 2)
- GBE1 (1,4-alpha-glucan branching enzyme 1)
- ATXN1 (ataxin 1)
- ELL2 (elongation factor for RNA polymerase II 2)
- LRMDA (leucine rich melanocyte differentiation associated)
- HIVEP2 (HIVEP zinc finger 2)
- EXT1 (exostosin glycosyltransferase 1)
- ASPH (aspartate beta-hydroxylase)
- DTNA (dystrobrevin alpha)
- SERPINA3 (serpin family A member 3)
- ITGB1 (integrin subunit beta 1)
- FAT1 (FAT atypical cadherin 1)
- SERPINE1 (serpin family E member 1)
- SAMD4A (sterile alpha motif domain containing 4A)
- VMP1 (vacuole membrane protein 1)
- LRRTM4 (leucine rich repeat transmembrane neuronal 4)
- SOD2 (superoxide dismutase 2)
- DCBLD2 (discoidin, CUB and LCCL domain containing 2)
- ROBO1 (roundabout guidance receptor 1)
- SKIL (SKI like proto-oncogene)
- CEMIP2 (cell migration inducing hyaluronidase 2)
- GOLGA4 (golgin A4)
- CCL20 (C-C motif chemokine ligand 20)
- USP34 (ubiquitin specific peptidase 34)
- ANKRD1 (ankyrin repeat domain 1)
- CSNK1A1 (casein kinase 1 alpha 1)
- APOB (apolipoprotein B)
- TNFAIP3 (TNF alpha induced protein 3)
- JMJD1C (jumonji domain containing 1C)
- ERO1A (endoplasmic reticulum oxidoreductase 1 alpha)
- SPTBN1 (spectrin beta, non-erythrocytic 1)
- SOX5 (SRY-box transcription factor 5)
- RUNX1 (RUNX family transcription factor 1)
- RALGAPA2 (Ral GTPase activating protein catalytic subunit alpha 2)
- APLP2 (amyloid beta precursor like protein 2)
- PHLDA1 (pleckstrin homology like domain family A member 1)
- BIRC6 (baculoviral IAP repeat containing 6)
- SBF2 (SET binding factor 2)
- FTH1 (ferritin heavy chain 1)
- FRMD5 (FERM domain containing 5)
- NPAS2 (neuronal PAS domain protein 2)
- SOS1 (SOS Ras/Rac guanine nucleotide exchange factor 1)
- MBNL1 (muscleblind like splicing regulator 1)
- TXNRD1 (thioredoxin reductase 1)
- CRLS1 (cardiolipin synthase 1)
- RTN4 (reticulon 4)
- PSME4 (proteasome activator subunit 4)
- MYH9 (myosin heavy chain 9)
- LRBA (LPS responsive beige-like anchor protein)
- NEDD4L (NEDD4 like E3 ubiquitin protein ligase)
- RAPGEF6 (Rap guanine nucleotide exchange factor 6)
- CTNNB1 (catenin beta 1)
- MACF1 (microtubule actin crosslinking factor 1)
- CDKAL1 (CDKAL1 threonylcarbamoyladenosine tRNA methylthiotransferase)
- NPM1 (nucleophosmin 1)
- VCL (vinculin)
- FRK (fyn related Src family tyrosine kinase)
- NIPBL (NIPBL cohesin loading factor)
- EIF4G3 (eukaryotic translation initiation factor 4 gamma 3)
- MYO1B (myosin IB)
- TTC28 (tetratricopeptide repeat domain 28)
- LPP (LIM domain containing preferred translocation partner in lipoma)
- USP47 (ubiquitin specific peptidase 47)
- SLC41A2 (solute carrier family 41 member 2)
- PTEN (phosphatase and tensin homolog)
- ACTR3 (actin related protein 3)
- CTNNA1 (catenin alpha 1)
- HNRNPA2B1 (heterogeneous nuclear ribonucleoprotein A2/B1)
- TNS1 (tensin 1)
- EXOC6B (exocyst complex component 6B)
- RSRC2 (arginine and serine rich coiled-coil 2)
- BIRC3 (baculoviral IAP repeat containing 3)
- ZFAND3 (zinc finger AN1-type containing 3)
- ARID2 (AT-rich interaction domain 2)
- FNIP1 (folliculin interacting protein 1)
- PCBP2 (poly(rC) binding protein 2)
- ANKRD17 (ankyrin repeat domain 17)
- LRRFIP1 (LRR binding FLII interacting protein 1)
- BHLHE40 (basic helix-loop-helix family member e40)
- MAML2 (mastermind like transcriptional coactivator 2)
- KDM4C (lysine demethylase 4C)
- TIMP1 (TIMP metallopeptidase inhibitor 1)
- DARS1 (aspartyl-tRNA synthetase 1)
- YAP1 (Yes1 associated transcriptional regulator)
- PLOD2 (procollagen-lysine,2-oxoglutarate 5-dioxygenase 2)
- PDE4D (phosphodiesterase 4D)
- ANKRD12 (ankyrin repeat domain 12)
- KMT2C (lysine methyltransferase 2C)
- FAM107B (family with sequence similarity 107 member B)
- ZBTB20 (zinc finger and BTB domain containing 20)
- MIER1 (MIER1 transcriptional regulator)

Decreased expression (100):
IGF2 MT2A AKAP12 RPL37A RPS6 FBF1 RPS12 APOA2 RPS8 RPS27A RPL11 AHSG RPL35A TRIM26 FTL DLC1 RBM39 TMSB10 AMBP PLCB1 EML4 TPT1 RPLP1 APOE PTTG1IP
RPS29 RPS21 RPS3 A2M HSP90AA1 RPS19 GPC3 APOA1 RPS13 RPL19 HSPA5 SLC38A1 RPL26 RPL34 CTSB PLIN2 TF TM4SF1 NPR2 RPS17 SORL1 RPL5 PEG10 H1-0 HSPD1
SEPTIN7 RPL31 S100A9 CALD1 MYL12A RPL27 SELENOP UBASH3B ACSL4 TMEM123 GNAQ GCC2 RPL9 TAX1BP1 APOH TOMM20 RPS27 HMGA1 ATP1A4 RPL36 RPL18 PDIA6 DHRS3 ZMYND8 ITPR2
ACSL3 TNFSF14 CPE LYZ MAPK8 PTPRM GNB1 SCN9A RPL38 RPL7 RPS14 B2M MARCKS ACYP2 COX4I1 TAF1D RPL23 PSMA7 RPL37 PTCHD4 AHNAK RAPGEF5 F11R RPLP2 PDGFB

Gene set: Hesperidin_HepG2/C3A
Hesperidin perturbation in HepG2/C3A cell line (Tahoe Therapeutics)
